LJP009 A549 24H-GSK-2334470-3.33
Homo sapiens, Enrichr library LINCS L1000 Chem Pert

Set type: genes differentially expressed after treatment with a drug or compound
Resource: https://clue.io/

Up-regulated or higher (5):
CITED2 TMEM45A COLEC12 EFEMP1 MEIS2

Down-regulated or lower (4):
- GPM6B (glycoprotein M6B)
- HBB (hemoglobin subunit beta)
- MMP12 (matrix metallopeptidase 12)
- SERPINA1 (serpin family A member 1)
